LJP006 HS578T 3H-AS-605240-1.11
Homo sapiens, Enrichr library LINCS L1000 Chem Pert

Set type: genes differentially expressed after treatment with a drug or compound
Resource: https://clue.io/

Up-regulated or higher (29):
SLC26A2, SPRR1B, IL1RN, SFTPB, TGM2, ID2, MTSS1, CDC42, AGL, LAMP3, CA1, CSTA, S100A2, ADRB2, KANK1, CTSH, HCAR3, S100A9, CPA3, CST7, TMPRSS2, CA12, HOPX, GRB7, ATP1B1,
C1orf116, ALDH3A2, S100A10, GPR183

Down-regulated or lower (34):
MT1E, F2RL1, HMGA2, STC1, KLK5, MMP7, MME, ESR1, CCL2, FABP7, LGR5, ST6GALNAC2, JUN, RBP1, FOSL1, COL11A1, COL6A2, DKK1, IGF2BP3, SCG5, THY1, LAMP5, CXCL2, ZW10, PRPF4,
CDH3, CASP10, XIST, CHST15, PHLDA1, MT1G, COLEC11, DUSP6, CPE
